Organism: Homo sapiens
Source: Enrichr library LINCS L1000 Chem Pert
Set type: genes differentially expressed after treatment with a drug or compound
Resource: https://clue.io/

Up-regulated or higher (35):
- AMIGO2 (adhesion molecule with Ig like domain 2)
- AOX1 (aldehyde oxidase 1)
- C7 (complement C7)
- CAV2 (caveolin 2)
- CCN5 (cellular communication network factor 5)
- CDKN1A (cyclin dependent kinase inhibitor 1A)
- CDKN1C (cyclin dependent kinase inhibitor 1C)
- CHIC2 (cysteine rich hydrophobic domain 2)
- COL6A1 (collagen type VI alpha 1 chain)
- CXCL12 (C-X-C motif chemokine ligand 12)
- DCN (decorin)
- EIF5A (eukaryotic translation initiation factor 5A)
- EMP1 (epithelial membrane protein 1)
- FZD6 (frizzled class receptor 6)
- GDPD5 (glycerophosphodiester phosphodiesterase domain containing 5)
- GOLGA8A (golgin A8 family member A)
- KAZN (kazrin, periplakin interacting protein)
- KIF5C (kinesin family member 5C)
- KRT17 (keratin 17)
- KRT7 (keratin 7)
- KRT81 (keratin 81)
- LAMP5 (lysosome associated membrane protein 5)
- LTBP2 (latent transforming growth factor beta binding protein 2)
- MAMLD1 (mastermind like domain containing 1)
- PAX8 (paired box 8)
- PDGFA (platelet derived growth factor subunit A)
- PTGDS (prostaglandin D2 synthase)
- S100P (S100 calcium binding protein P)
- SERPINA5 (serpin family A member 5)
- SFN (stratifin)
- SGK1 (serum/glucocorticoid regulated kinase 1)
- SYT17 (synaptotagmin 17)
- TRIM29 (tripartite motif containing 29)
- UCP2 (uncoupling protein 2)
- VDAC1 (voltage dependent anion channel 1)

Down-regulated or lower (30):
AZGP1, CA12, HOXA5, RGS4, ATP11B, RCAN2, GUCY1A1, HOPX, GLUL, SELENOP, LTF, GUSBP11, BAMBI, REG3A, ACSL1, TFF3, SERPINI1, ECM1, PRDX2, JMJD6, NIBAN1, CXCL3, SPINK2, IQGAP1, ADM,
FKBP11, ASPN, CYTIP, CRIM1, MAP7

Gene set: LJP008 A375 24H-decitabine-3.33
